Organism: Homo sapiens
Source: Enrichr library HDSigDB Human 2021
Set type: gene signatures collected for Huntington's disease research
Resource: https://www.hdinhd.org/

Genes (319):
BRD1, ATRX, CNTRL, TMOD3, CWC22, KIF1B, ZNF726, RALGAPA1, ZNF595, CALB1, ZNF107, CABIN1, BRD8, C3AR1, SECISBP2L, KCNQ1OT1, SRRM1, LRP6, MLLT10, ZBTB20, RBL2, SLF1, ZNF23, LIPA, GLS,
ZNF770, TAOK3, USP8, BIRC8, YY1, COL13A1, STON1, PTEN, CLIP1, PML, ZNF716, HECTD1, PKNOX1, USP48, RPGR, INTS9, INPP5F, BRAF, ADGRF5, RPH3A, N4BP1, TMEM86B, ZNF90, NCOA7, HNRNPA3,
FBXO33, TANC2, FAM199X, HOOK3, NAA35, NISCH, SERINC3, MAF, RO60, TCAF1, MALAT1, ITGA4, PTPRT, FZD3, CHD6, FGD4, NEDD4L, PMPCB, EIF4G1, WASL, CBX5, CHD2, INSM1, USP34, PRRX1,
SLC9A7, GDAP1, USP45, SNX13, CAPN7, ZC3H15, ZNF728, FLRT3, EIF5B, SHOX2, OSBPL6, SYNCRIP, TAOK1, TMEM167A, ADGRL3, SMG6, ZNF462, ZNF600, SNX6, VPS41, PLAA, HSPA5, TLE1, YEATS2, CALD1,
NEDD4, DSCAM, TBL1X, PLXNC1, USP7, ZNF729, LTN1, WDR12, DIAPH2, DNAJC14, ZSWIM6, ROCK1, USP1, FUS, ALCAM, ABCF1, MGA, ABHD15, RASAL2, PCM1, KMT2A, BDP1, USP40, AMPD2, SARNP,
PUM1, PCDH17, LRRTM2, ZNF99, ARHGAP29, CCNH, STON1-GTF2A1L, STK25, SMARCA2, RBM39, GABRG3, SH3KBP1, SPECC1L, DZIP3, HSPA4L, EIF2S2, PRP4K, RORB, LZTFL1, KITLG, HNRNPA2B1, SMC4, CD2AP, TBL1Y, CDKN1B,
GLCCI1, EIF3A, ZNF638, GGNBP2, CERS4, BICC1, VMA21, PTPRF, SYT1, BIRC6, AUTS2, ZNF708, ABCD2, NLGN1, KLF7, CCND2, NAA16, ZKSCAN8, MIB1, ZNF493, RAPGEF6, WNT5A, KTN1, SNRNP48, CUL3,
STXBP1, PDE10A, SOX11, UBR1, NECAB1, MTF2, MFSD6, NUP58, BZW2, RPUSD2, SMC6, SNAP23, MADD, CELF2, CDK12, FAM20B, GCC2, NBEAL1, ANKS1B, CHCHD3, GPATCH8, ZBTB4, XPR1, ZMYM2, GOLM2,
TGFBI, DST, IGF1R, PBRM1, STK39, PTPRD, MBTD1, DNTTIP2, DUSP16, THBS1, IRGM, PEX1, ARID4B, WIPF2, CPEB4, SCN2A, XIAP, AGO3, FGFR1OP2, CNOT4, BPTF, RGS7BP, ODF2, ANK3, PPM1L,
WDR53, PCSK2, KATNBL1, CDKL3, GPC6, SPEF2, RUFY3, SLC7A11, ZEB1, CCDC177, FBXO3, KIF1A, CREB1, NR2C2, SPRED1, SCAF4, PABPN1, CEP350, SMIM10L1, APC, UBE3A, ACER2, MAGI2, SF3B1, NELL2,
MMUT, YLPM1, BTBD8, NAV3, PELI1, ZNF664, OSBPL9, ZNF91, CDKL2, DTNA, KAT2B, GIN1, DIMT1, MBNL1, PNISR, ST3GAL2, FAM91A1, SOWAHA, HDAC4, ZNF182, NCEH1, DMD, WDFY3, ZNF732, KIAA0586,
SIAH1, GOLGA1, ZNF117, LUC7L, SEMA3A, ITSN2, TRA2A, ZNF718, PHAX, LRP1B, HEY2, NRIP1, CNTD1, B3GALT1, CREBBP, ZNF208, ZNF880, NRCAM, BAZ1B, TBL1XR1, CDH8, MFAP3L, ADGRL2, PARVA, HELZ,
PCDH19, RASA1, SCOC, GPRIN3, PROX1, PRPF39, RPS15A, SFPQ, PRRC2C, TULP4, PIK3CD, ENOX1, ZUP1, PLEKHA5, BCLAF1, ASH1L, DUSP18, ZNF490, AGFG1

Gene list: Genes Down-Regulated In Influence Of Hdac4 Reduction On Expression In 9 Wk R6/2 HD Mice GSE38218
Study: GSE38218
